Gene set: LJP008 HT29 24H-PD-0325901-0.37
Species: Homo sapiens
Database: Enrichr library LINCS L1000 Chem Pert
Set type: genes differentially expressed after treatment with a drug or compound
Resource: https://clue.io/

Up-regulated or higher (69):
ABCA1, AMACR, ASAH1, ATP8A1, BCL11A, BNIP3L, CAPG, CCNG2, CDH1, CELF2, CHCHD7, CTSS, CXCL14, DAPK1, DECR1, ERBB2, ERBB3, FOXO4, FXYD2, GRN, GULP1, H2AC6, H2BC5, HBB, HES1,
HLA-DQA1, HLA-E, HSPB1, IDS, IKZF1, IL32, IL6R, KCNJ16, KLHL24, LEFTY1, LOC100505650, MAN1C1, MVP, NPC2, PBXIP1, PDZK1IP1, PIK3R3, PLEKHA5, PSMB9, QPRT, RAB11FIP1, RB1CC1, RETREG1, RGS2, RNASET2,
RRAD, S100A2, SERPINA1, SERPINB9, SKAP2, SLC3A1, SLC6A8, SLPI, SOCS2, SOX4, TACSTD2, TMT1A, TNFSF10, TPP1, TRIM22, UCP2, VIM, WFDC2, WNT5A

Down-regulated or lower (83):
ADGRE5, ALDH1A3, ANXA1, AREG, ASF1B, ASNS, ATF5, B4GALT6, BOP1, BTG3, CAVIN1, CCN1, CDC20, CDC45, CDK1, CEMIP, CEP55, CKS1B, CLC, COL3A1, CPE, CSRP1, CSRP2, CXCL1, CXCL8,
DCN, DDX10, DKK1, DPH2, DPT, DTL, DUSP6, EBP, FABP5, FEN1, GINS2, HBEGF, HSP90AB1, HSPA8, HSPD1, IARS1, ID1, INPP1, ITGB5, JMJD6, LOXL1, LY6E, MCM10, MCM2, MCM3,
MCM6, MCM7, ME2, MKI67, MYC, NME1, NOLC1, NOP56, ODC1, PCLAF, PHLDA1, PLK1, POLE2, PRG2, PYCR1, RANBP1, RFC2, RFC3, S100P, SLC35F2, SRM, SRSF2, TFDP1, TIMP3, TMEM97,
TNFRSF21, TOP2A, TPX2, TRIP13, TYMS, UBE2C, UBE2S, XIST
